CPC012 PC3 24H-BRD-K86269644-10.0
Homo sapiens, Enrichr library LINCS L1000 Chem Pert

Set type: genes differentially expressed after treatment with a drug or compound
Resource: https://clue.io/

Up-regulated or higher (27):
- NRP2 (neuropilin 2)
- TAF1D (TATA-box binding protein associated factor, RNA polymerase I subunit D)
- RTN3 (reticulon 3)
- HESX1 (HESX homeobox 1)
- CDK10 (cyclin dependent kinase 10)
- SPICE1 (spindle and centriole associated protein 1)
- CHRNG (cholinergic receptor nicotinic gamma subunit)
- NR2F6 (nuclear receptor subfamily 2 group F member 6)
- ANKRA2 (ankyrin repeat family A member 2)
- BLOC1S1 (biogenesis of lysosomal organelles complex 1 subunit 1)
- MYDGF (myeloid derived growth factor)
- ALOX5AP (arachidonate 5-lipoxygenase activating protein)
- NRF1 (nuclear respiratory factor 1)
- APOE (apolipoprotein E)
- NOS3 (nitric oxide synthase 3)
- BLNK (B cell linker)
- PNLIPRP2 (pancreatic lipase related protein 2 (gene/pseudogene))
- ATF1 (activating transcription factor 1)
- AGRN (agrin)
- BCL6 (BCL6 transcription repressor)
- CAPRIN1 (cell cycle associated protein 1)
- PMPCA (peptidase, mitochondrial processing subunit alpha)
- NRTN (neurturin)
- RARB (retinoic acid receptor beta)
- HNRNPH3 (heterogeneous nuclear ribonucleoprotein H3)
- BMP3 (bone morphogenetic protein 3)
- PTK2B (protein tyrosine kinase 2 beta)

Down-regulated or lower (6):
- SPEN (spen family transcriptional repressor)
- EDEM1 (ER degradation enhancing alpha-mannosidase like protein 1)
- FKBP14 (FKBP prolyl isomerase 14)
- ALDH18A1 (aldehyde dehydrogenase 18 family member A1)
- CDH4 (cadherin 4)
- DHRS9 (dehydrogenase/reductase 9)
